Organism: Homo sapiens
Source: DSigDB
Evidence: expression signature from Connectivity Map microarrays

Up in MCF7 cells (5):
CYP1A1, CYP1B1, CYP26A1, DHRS3, FAM30A

Compound: 5248896
